BRD-K69259014
Homo sapiens, Harmonizome dataset LINCS L1000 CMAP Chemical Perturbation Consensus Signatures

Set type: small molecule perturbation
Association: gene-small molecule associations by differential expression of gene following small molecule perturbation
Measurement: gene expression by L1000 assay

Increased expression (58):
FABP4, PLCB3, NR2F6, CRYGC, ADIPOQ, TUBG1, PSMD9, OPLAH, NPPA, SASH3, HYAL4, RGS19, RAMP1, TLX2, ZNF589, FILIP1L, NT5M, CD36, MAST2, TMT1A, CR1, PTDSS1, EIF3F, APOA4, KCNA10,
APBB1IP, TOPBP1, DSPP, FAAP24, ESRRA, MTERF3, GNB3, FFAR3, ATP1B3, NOP14-AS1, C1QTNF3, P3H4, KPNA2, AQP7, PLD2, YBX2, ABCD4, CERS4, ZNF652, TCAP, REM1, PARP12, MORN1, SLC26A1, ITGAL,
MAPK13, KCNF1, ELOVL6, NPEPPS, XPOT, JPT1, TRAK1, CHRDL1

Decreased expression (57):
- CHMP4A (charged multivesicular body protein 4A)
- HSD17B10 (hydroxysteroid 17-beta dehydrogenase 10)
- MAMLD1 (mastermind like domain containing 1)
- EDAR (ectodysplasin A receptor)
- PLA2G7 (phospholipase A2 group VII)
- CD40 (CD40 molecule)
- FBXO11 (F-box protein 11)
- MRPS2 (mitochondrial ribosomal protein S2)
- FOXG1 (forkhead box G1)
- PSME2 (proteasome activator subunit 2)
- ELP1 (elongator acetyltransferase complex subunit 1)
- TCTA (T cell leukemia translocation altered)
- CSRP1 (cysteine and glycine rich protein 1)
- MKNK1 (MAPK interacting serine/threonine kinase 1)
- CD28 (CD28 molecule)
- ABCF1 (ATP binding cassette subfamily F member 1)
- DLG4 (discs large MAGUK scaffold protein 4)
- GP5 (glycoprotein V platelet)
- MTAP (methylthioadenosine phosphorylase)
- ZNF460 (zinc finger protein 460)
- SHCBP1 (SHC binding and spindle associated 1)
- ITIH4 (inter-alpha-trypsin inhibitor heavy chain 4)
- OR2S2 (olfactory receptor family 2 subfamily S member 2)
- CHRNB3 (cholinergic receptor nicotinic beta 3 subunit)
- TRAF6 (TNF receptor associated factor 6)
- SH3BP5 (SH3 domain binding protein 5)
- ADGRV1 (adhesion G protein-coupled receptor V1)
- DESI1 (desumoylating isopeptidase 1)
- R3HCC1 (R3H domain and coiled-coil containing 1)
- CREB3 (cAMP responsive element binding protein 3)
- HNMT (histamine N-methyltransferase)
- GRIN2B (glutamate ionotropic receptor NMDA type subunit 2B)
- C5AR2 (complement C5a receptor 2)
- KLKB1 (kallikrein B1)
- PCDH11X (protocadherin 11 X-linked)
- LOC100130331 (POTE ankyrin domain family, member F pseudogene)
- KIF23 (kinesin family member 23)
- GTF3C4 (general transcription factor IIIC subunit 4)
- AFF4 (ALF transcription elongation factor 4)
- VDAC1 (voltage dependent anion channel 1)
- OR52A1 (olfactory receptor family 52 subfamily A member 1)
- DDI2 (DDI proteasomal shuttling factor 2)
- MRPL44 (mitochondrial ribosomal protein L44)
- SSR2 (signal sequence receptor subunit 2)
- POLR1F (RNA polymerase I subunit F)
- EDF1 (endothelial differentiation related factor 1)
- NINJ1 (ninjurin 1)
- SMIM2 (small integral membrane protein 2)
- LINC00474 (long independently transcribed non-coding RNA 474)
- RBL1 (RB transcriptional corepressor like 1)
- KLF12 (KLF transcription factor 12)
- LGR4 (leucine rich repeat containing G protein-coupled receptor 4)
- PRKN (parkin RBR E3 ubiquitin protein ligase)
- IRF9 (interferon regulatory factor 9)
- CAMKMT (calmodulin-lysine N-methyltransferase)
- CYP2B6 (cytochrome P450 family 2 subfamily B member 6)
- COQ4 (coenzyme Q4)
